Gene list: Folic acid_NCI-H460
Species: Homo sapiens
Database: Harmonizome dataset Tahoe Therapeutics Tahoe 100M Perturbation Atlas
Description: Folic acid perturbation in NCI-H460 cell line (Tahoe Therapeutics)
Set type: drug perturbation
Association: gene-drug perturbation associations by differential expression of gene following drug perturbation
Measurement: gene expression by RNA-seq

Increased expression (100):
- CDH11 (cadherin 11)
- GRAMD1B (GRAM domain containing 1B)
- TXNRD1 (thioredoxin reductase 1)
- GDA (guanine deaminase)
- NAMPT (nicotinamide phosphoribosyltransferase)
- COL8A1 (collagen type VIII alpha 1 chain)
- SPTBN1 (spectrin beta, non-erythrocytic 1)
- PDE10A (phosphodiesterase 10A)
- ASPH (aspartate beta-hydroxylase)
- EPB41L3 (erythrocyte membrane protein band 4.1 like 3)
- EFNA5 (ephrin A5)
- NEK7 (NIMA related kinase 7)
- SLC39A8 (solute carrier family 39 member 8)
- DOCK4 (dedicator of cytokinesis 4)
- PITPNC1 (phosphatidylinositol transfer protein cytoplasmic 1)
- PM20D1 (peptidase M20 domain containing 1)
- TRIO (trio Rho guanine nucleotide exchange factor)
- EZR (ezrin)
- GAPDH (glyceraldehyde-3-phosphate dehydrogenase)
- RAB3B (RAB3B, member RAS oncogene family)
- ELL2 (elongation factor for RNA polymerase II 2)
- BCAR3 (BCAR3 adaptor protein, NSP family member)
- ESYT2 (extended synaptotagmin 2)
- NT5C2 (5'-nucleotidase, cytosolic II)
- KYNU (kynureninase)
- TBXT (T-box transcription factor T)
- SLC7A11 (solute carrier family 7 member 11)
- NRCAM (neuronal cell adhesion molecule)
- OGA (O-GlcNAcase)
- SAMD4A (sterile alpha motif domain containing 4A)
- COL5A2 (collagen type V alpha 2 chain)
- TFPI2 (tissue factor pathway inhibitor 2)
- DISP1 (dispatched RND transporter family member 1)
- FLNB (filamin B)
- RPLP1 (ribosomal protein lateral stalk subunit P1)
- SPOCK1 (SPARC (osteonectin), cwcv and kazal like domains proteoglycan 1)
- CXCL8 (C-X-C motif chemokine ligand 8)
- RPH3AL (rabphilin 3A like (without C2 domains))
- MFF (mitochondrial fission factor)
- BDNF (brain derived neurotrophic factor)
- EEF1A1 (eukaryotic translation elongation factor 1 alpha 1)
- MCL1 (MCL1 apoptosis regulator, BCL2 family member)
- WWTR1 (WW domain containing transcription regulator 1)
- DYNC1H1 (dynein cytoplasmic 1 heavy chain 1)
- AHNAK (AHNAK nucleoprotein)
- PJA2 (praja ring finger ubiquitin ligase 2)
- IGF1R (insulin like growth factor 1 receptor)
- DST (dystonin)
- RNF19A (ring finger protein 19A, RBR E3 ubiquitin protein ligase)
- TM4SF1 (transmembrane 4 L six family member 1)
- PDE4D (phosphodiesterase 4D)
- PTGR1 (prostaglandin reductase 1)
- TGFBI (transforming growth factor beta induced)
- DCBLD2 (discoidin, CUB and LCCL domain containing 2)
- SLC2A13 (solute carrier family 2 member 13)
- DGKD (diacylglycerol kinase delta)
- AVL9 (AVL9 cell migration associated)
- PYGL (glycogen phosphorylase L)
- RTN4 (reticulon 4)
- CFLAR (CASP8 and FADD like apoptosis regulator)
- ANKRD28 (ankyrin repeat domain 28)
- MYOF (myoferlin)
- ADAMTS6 (ADAM metallopeptidase with thrombospondin type 1 motif 6)
- GPAT3 (glycerol-3-phosphate acyltransferase 3)
- RERE (arginine-glutamic acid dipeptide repeats)
- SLC2A3 (solute carrier family 2 member 3)
- SLF1 (SMC5/6 complex localization factor 1)
- INHBA (inhibin subunit beta A)
- MALT1 (MALT1 paracaspase)
- ARHGAP29 (Rho GTPase activating protein 29)
- ZBTB38 (zinc finger and BTB domain containing 38)
- COL4A5 (collagen type IV alpha 5 chain)
- ALPK2 (alpha kinase 2)
- ZEB2 (zinc finger E-box binding homeobox 2)
- AGFG1 (ArfGAP with FG repeats 1)
- UNC5D (unc-5 netrin receptor D)
- TMX4 (thioredoxin related transmembrane protein 4)
- NCAM1 (neural cell adhesion molecule 1)
- XPR1 (xenotropic and polytropic retrovirus receptor 1)
- OSMR (oncostatin M receptor)
- RPL35A (ribosomal protein L35a)
- CRIM1 (cysteine rich transmembrane BMP regulator 1)
- MKI67 (marker of proliferation Ki-67)
- PPFIBP1 (PPFIB scaffold protein 1)
- TBC1D5 (TBC1 domain family member 5)
- MDM2 (MDM2 proto-oncogene)
- UTY (ubiquitously transcribed tetratricopeptide repeat containing, Y-linked)
- HSPA8 (heat shock protein family A (Hsp70) member 8)
- DOCK5 (dedicator of cytokinesis 5)
- SSH2 (slingshot protein phosphatase 2)
- NFE2L2 (NFE2 like bZIP transcription factor 2)
- RTN1 (reticulon 1)
- NPAS2 (neuronal PAS domain protein 2)
- RPL19 (ribosomal protein L19)
- RBMS2 (RNA binding motif single stranded interacting protein 2)
- PRKN (parkin RBR E3 ubiquitin protein ligase)
- PHIP (PHIP subunit of CUL4-Ring ligase complex)
- SMURF1 (SMAD specific E3 ubiquitin protein ligase 1)
- TNFRSF19 (TNF receptor superfamily member 19)
- TNPO1 (transportin 1)

Decreased expression (100):
CD55, PDE3A, HSP90AA1, CDH13, FN1, DPP10, IGFBP3, PLCB1, VIM, HSP90B1, AUTS2, NUCKS1, ATP2B1, NCKAP5, AGAP1, ATP1B3, RPS6, WARS1, P4HB, SEMA3A, RAD51B, GFPT1, TPT1, NALF1, SMOC1,
HNRNPC, SOX6, LAMA5, MARCHF1, RPS8, DNER, RPS12, RBMS3, SMAD2, DENND1A, CYP1B1, PDIA3, LSAMP, GRB10, CALM1, IARS1, ATRX, HERC4, CTBP2, CHD1, OGDH, MORF4L2, SLC38A2, IRS2, DHRSX,
MTHFD1L, PLEKHA5, SLCO1C1, RPS24, VCL, ARIH1, SHANK2, INTS6, RABGEF1, LAMB1, COPA, HSPA9, PDE1C, PTPRD, FNIP1, GBE1, SCD, HSP90AB1, XYLT1, UBAP2, ASCC3, P3H2, ZMIZ1, SCFD1, SLC16A6,
PDIA6, NRXN3, EGR1, NAP1L1, WSB1, CAMTA1, SOX9, HERPUD1, KIF16B, ASTN2, PFN1, CLTC, TTC28, ADGRD1, CLU, PAPPA, GNB1, IFI16, PGM3, GPC6, RPS3, KAT6B, RPL9, ZFHX3, LRPPRC
